CPC006 VCAP 24H-BRD-K56343971-10.0
Homo sapiens, Enrichr library LINCS L1000 Chem Pert

Set type: genes differentially expressed after treatment with a drug or compound
Resource: https://clue.io/

Up-regulated or higher (24):
GRID2 RANBP9 FLJ42627 SNCA ABCE1 CD164 CPNE6 BHLHE40 SKIC2 JUN AKT1 STXBP2 ESR1 RBM15B CDC14B ADH5 CDKN2D DOT1L RRP8 PPARG FAM13B CASKIN2 CRY2 XBP1

Down-regulated or lower (14):
HSPG2, CCHCR1, WSB2, WNT7A, CLCNKB, NPAS2, CA12, BATF, ATXN2L, HLA-DQB1, CNMD, RAB11B, DPYD, NAXD
